Organism: Homo sapiens
Source: Enrichr library Sciplex Drug Perturbation Signatures 2025
Set type: genes differentially expressed after treatment with a drug or compound
Resource: https://jaspar.elixir.no/

Up-regulated or higher (499):
GLG1, MUSK, SRP72, SLC38A9, REDIC1, FASN, COPE, CCT2, MMADHC, KLHL8, RECQL, GALNT10, ATM, NFYC, HLCS, CAMKMT, CD58, ELF2, BRAF, TTLL3, LNPEP, CREG1, NBAS, DHRS3, SLC11A2,
RPS4X, TPM4, DDB1, SELENOI, LMBR1, RETREG3, BACH2, PPP6R3, BMPR2, SACK1D, RPS12, MIMS1, METAP1D, EIF3K, P4HB, ENO1, EGF, CMC1, VDAC2, KANSL3, CTCFL, FHIT, OAZ1, OTUD5, NR2F2,
VPS51, PTPRS, ARHGAP18, TAFA2, TNIK, RAD51B, MAP4K3, STAU2, BABAM2, MEIS2, YIF1B, TMBIM1, SUSD1, PRR14L, ASCC3, SDHB, HBG1, MAPKAPK2, EZR, WEE1, NUDC, HERC4, N4BP2L2, PPM1G, VTI1A,
BICRAL, ELAVL1, AP3M1, DCHS2, RSRP1, USP14, MVD, UBR4, TENT4B, SAMD4A, FLOT1, HDGF, TAOK3, ECE1, ZNF175, HSPA4L, KIF2A, TPM3, YWHAZ, EIF2S3, CRPPA, ZNF721, CD46, AMMECR1, RIMBP2,
SERGEF, MRAP2, PGK1, KYAT3, CHD4, DCAF7, ZNF586, NANS, LMTK3, STXBP5, STK24, BPTF, PRDX1, RPS23, FBXW7, GPHRA, MAPK8, PPP6R2, FLNA, PDS5A, CUL3, PUM1, MED23, RPTOR, HSP90AB1,
YWHAE, RELN, ZFC3H1, FDPS, MYH10, TERF1, MLH1, INSIG1, FXYD5, PRP4K, ITPKA, PRKACB, GMPR, TMEM41B, ACLY, KAT6B, RAB11FIP1, MPC2, CPED1, CKAP2, CENPF, MAML2, FER, EFCAB14, NONO,
PTPN1, SH2D3A, THRAP3, TAF12, ADGRV1, SPTA1, EEF2K, VWA8, IQCB1, E2F3, STIL, MRPS18B, TOP2A, TRIR, SPAG9, PCDHB16, DNAJC16, IGF2BP3, BUB1, RAD18, EHBP1, PRKX, CUL5, TEX2, SREK1IP1,
UBE3C, CALR, HECTD1, NAA25, SATB2, PTTG1IP, H2BC11, ESYT2, FGGY, NDUFB2, ALDH1A2, ACSM3, KLHL20, PTPRJ, CA5B, MMAB, LPIN2, RNF4, EMSY, SEL1L, GALNT6, RAB31, ZFPM2, WDR43, FIRRM,
FLNB, PABPC1, PTH2R, SUZ12, CKB, ATXN7L1, ARID4B, CLEC16A, TWSG1, RDH10, RERE, EEIG1, IQSEC1, SSR3, KATNBL1, PDE3B, TBL1X, RBFOX2, LRIG2, TLK1, EXOSC1, FCHO1, HBE1, PPP2R5E, TCERG1,
HUWE1, SF3B1, MEF2A, MAP1B, RHOBTB3, AVL9, NUDT3, RAB27B, PRRC2C, ZGRF1, CPPED1, LDLR, ZNF518A, ZEB2, SRSF4, AARS1, PHACTR2, PIEZO1, TRAF3, SCN9A, PDZD8, RHD, UBR1, ABCE1, ZNF800,
POTEF, CNTNAP2, AGPAT3, NIBAN1, TUSC3, P4HA1, SGPP1, MTREX, PTPRA, NUP54, LYL1, MLLT10, XIAP, AFG2A, PPARA, HNRNPU, KDM4B, H1-10, ACSL4, USP53, KATNIP, PSMC6, RABEP1, ECD, STIM1,
XPO1, FRYL, SQLE, NEK1, RESF1, ABCB9, LMNA, NLRP1, KLHDC4, MFSD2B, TPP2, TRAM2, OSBPL8, RIPOR3, DAND5, TFR2, PIGL, ANKRD17, GPCPD1, SNX9, BAZ2A, NCAPD2, RBBP6, GABRG3, PTRH2,
DSCAM, EPB41, SLC37A3, DBF4, ATP5PB, HDAC8, EXOC6, UBAC1, LMAN1, PPP2R2A, FBXW11, FNDC3B, TTBK2, SLC25A21, HMGCS1, ZNRF3, COX4I1, GOLGA1, TMPO, CRY1, CPEB4, SMIM7, PCYOX1, TMEM50B, EFTUD2,
EP300, TFAM, CSTPP1, CDH12, RUNX1, NFXL1, XRN1, PSMA6, STON2, SPACDR, RBM10, PUM2, TAGLN2, TCP1, VEGFA, MOB1B, TNFRSF1B, STAT5B, COMT, SHQ1, TOPBP1, RPL23, NQO2, HECTD4, DHCR7,
CDKAL1, WWOX, POU6F2, NDUFS5, THRB, RC3H1, HADHA, NUCB1, PPP1R12B, SP100, SLC35F5, DIDO1, LPIN1, PSMA3, STAM2, SERPINB6, SMG1, TENM1, NFIX, NCOA1, KNOP1, IFNAR1, PCCA, CPQ, WDR37,
CENPE, SCLT1, EAPP, RNF126, EGR1, ZFR, ANO6, LCLAT1, PLOD1, PUS7, SEPTIN6, EMC3, FAM117A, CASS4, MTMR6, COMMD1, ST6GAL1, GLS2, COP1, VPS13B, GNGT1, NUP205, NUDCD3, SLC38A12, RBM6,
MKI67, PIGN, GAB2, IRF3, ACTN4, ANAPC5, EIF2AK4, USP6NL, RBMX, MATR3, MED15, TOP6BL, BRD4, SCARB1, OXSR1, NEBL, UBR3, CSNK2A2, NT5DC3, PRKD2, VPS72, VCL, SMC5, SLC25A33, NDE1,
ELP4, FAF1, TPGS1, NALF1, RPL37A, SNX27, DGCR2, TDG, FBXL13, NR1H2, TPI1, SEPTIN11, DPY19L3, TENT4A, CTDSPL, GDI2, HNRNPK, AP1G1, PHIP, PPIG, PRIM1, CLASP2, ATAD2, EGFL7, MEF2C,
SMYD3, DRC8, LARP1, MYO3B, SLC2A3, TTC3, HACD3, GLB1, ST3GAL2, LIMS1, STAT3, MTIF2, ELL2, ANKS1A, HBA2, DOCK11, TSC22D4, ADAMTS14, ACAP2, NDUFV3, SLC36A1, ARL15, ANP32B, CELF1, IARS1,
UBA52, SCAF11, HNRNPR, RAI1, COQ4, ITFG1, ZKSCAN1, INTS9, PGPEP1, MAP3K5, MBOAT2, LBR, ACSS2, TTC28, ADD1, UBR2, IMMP2L, CCAR1, SGO1, YDJC, ABCC10, CARD11, SRPK2, HEPH

Down-regulated or lower (499):
ABCC4 ABHD5 ABL1 ABL2 ACACA ACBD6 ADAMTS3 ADAMTS6 ADD3 ADIPOR2 ADNP ADPGK AFF1 AFF4 AGAP1 AGO3 AHCYL2 AIG1 AKAP11 AKAP8L ANK3 ANKRD27 AP2S1 ARF1 ARFGEF2
ARHGAP12 ARHGAP17 ARID1A ARID1B ARID2 ARIH1 ATAD2B ATAD5 ATF7IP ATP2A2 ATP5F1B ATP5MC2 ATP6V0A1 ATP6V1A BAZ1B BCAS3 BCAT1 BCL2L1 BCOR BDP1 BICD2 BIRC6 BLM BMPR1A BRD2
BRIP1 BRK1 BRWD1 BTBD1 BZW2 CALU CAMK2G CAPN2 CAPZB CATSPER2 CBFA2T3 CCDC57 CCDC88A CCDC91 CCNI CCT3 CD2AP CD320 CD63 CD99L2 CDC27 CDC42BPA CDC42SE2 CDC45 CDK6
CDR2 CEP192 CEP83 CERT1 CFAP20DC CFLAR CHD8 CHKA CHST11 CLCN3 CLIP1 CLSPN CLTC CMIP CNKSR3 CNOT10 COG5 CPEB1 CRADD CRKL CSE1L CSNK1G2 CTBP2 CTNNA1 CUX1
CYRIB DAPK1 DBT DCAF1 DCAF10 DCTN2 DDX46 DDX56 DEAF1 DHX30 DIAPH1 DNAJC1 DNAJC5 DNPEP DTNBP1 EEA1 EEF1D EEF2 EIF2S2 EIF3B EIF3I EIF4B EIF4EBP2 EIF4G3 EIF4H
ELOVL6 ENOSF1 EPHB6 EPRS1 EPS15L1 ERC1 ESF1 ETF1 ETV6 EVL EXOC4 EXT1 EZH2 FAM133B FAM13B FAM168A FAM171A1 FAM222B FANCD2 FASTKD1 FBXO38 FGD6 FGF13 FNDC3A FOXJ3
FOXO3 FRRS1 FUBP3 FXR1 GAPDH GAPVD1 GATAD2A GATAD2B GDA GEMIN5 GFOD2 GFPT1 GGNBP2 GNAS GOLGA4 GORASP2 GOSR1 GPATCH8 GPC5 GPHN GRB2 GSK3B GSR GTF2E2 GTF2I
GTF2IRD1 GTPBP10 H2AC6 HDAC3 HDAC7 HIBADH HIP1 HIPK3 HM13 HMGA1 HMMR HNRNPA2B1 HS2ST1 HSPA9 HSPB1 HSPG2 IBTK IGF2BP1 IGF2BP2 IGF2R ILRUN IMMP1L INTS10 INVS IPO7
IQGAP1 ITFG2 ITGAV JARID2 JMJD1C JPT1 KANK2 KANSL1 KCNAB2 KDELR2 KDM1A KDM5B KDM6A KIF21A KIF24 KLHL22 KMT2A KMT2E KNTC1 KPNA6 KPNB1 KRI1 LARS1 LARS2 LASP1
LCORL LIN28B LIN9 LRP12 LRP5 LRP6 LRRC61 LRRFIP1 LSG1 LYRM4 MACF1 MAD1L1 MAN1A1 MAN1A2 MAP2K2 MAP3K14 MAP3K20 MAP4K5 MAPK1 MAPKAP1 MARK3 MBTPS1 MCM10 MCM8 MDC1
MECP2 MED13L MELK METAP2 METTL15 METTL16 MGST3 MIB1 MMS22L MORF4L1 MPC1 MPHOSPH9 MRTFA MSI2 MTCL2 MTX2 MVB12A MYO18A MYO19 MYO9B NACC1 NAP1L1 NARS1 NCKAP1 NDC1
NDUFS1 NEB NEDD4L NF1 NFATC3 NGLY1 NIN NIPA1 NIPBL NMT1 NPAT NUCKS1 NUP98 ODF2 OLA1 ORC5 OSBPL3 PANK3 PARD3 PARK7 PBRM1 PCDH9 PEAK1 PELI1 PEX14
PHF14 PHKB PI4KB PIK3CB PIP5K1B PKD1 PKM PKP4 PLEKHM2 PMEPA1 PNKP POLK PPA2 PPIB PPIP5K1 PPM1F PPP1R12A PPP3CA PPP4R1 PRDM10 PRKAA1 PRKAR1B PRKAR2A PRKCB PRKCSH
PRKDC PRMT3 PROC PRPF40A PRPF40B PSMD2 PSME4 PTBP2 PTCD3 PTPN11 PTPN2 PTPRC QRSL1 R3HDM2 RAB22A RAB28 RAB3GAP2 RAB5A RAB7A RABGAP1L RAI14 RAPGEF2 RBL1 RFC3 RHBDD2
RHOA RILPL2 RMND5B RNF169 RNF24 RNGTT ROCK2 RPL7A RPRD2 RPS24 RPS6 RSRC1 SAP130 SBF2 SCAF8 SCAMP2 SCMH1 SDCCAG8 SEC11A SEC63 SEPTIN9 SERBP1 SESN1 SF3A3 SFMBT2
SFTPA2 SGMS1 SLC12A2 SLC1A5 SLC20A2 SLC25A13 SLC2A1 SLC35E2B SLC38A7 SLC9A1 SLMAP SMARCC2 SND1 SNRPA SNX14 SNX29 SOD2 SPATS2L SPG7 SPIRE1 SPTY2D1 SREBF2 SRMS SRP14 SRPK1
SSBP1 SSBP3 SSH2 SSRP1 ST8SIA6 STAU1 STIP1 STRBP STRN3 STX18 SUMO2 SUPT5H SUPT6H TAC4 TACC1 TAF1D TAF3 TANK TASOR2 TBC1D8 TBL1XR1 TCF12 TCF25 TCF3 TEC
TERF2 TGFB1 THSD4 TIMP1 TM9SF4 TMC6 TMCC1 TMEM116 TMEM165 TNFAIP8 TNPO2 TPR TPST2 TRAPPC12 TRIM24 TRIM33 TRIM38 TRNAU1AP TTLL10 TUBA1C TUBGCP4 TYK2 TYW1 TYW1B UBC
UBE2D2 UBE2J2 UBE2L3 UBE2R2 UBE3A UBE3D UBN2 UBR5 UCK2 UPF3A UQCRC1 USP1 USP25 USP33 USP34 USP47 USP48 USP8 VAC14 VEZT VIM VPS13C VTA1 WAC WDR26
WDR33 WDR4 WDR48 WDR62 WDR70 XPO4 XPO6 YARS1 YME1L1 YTHDC2 YWHAQ ZBTB43 ZCCHC7 ZDHHC14 ZDHHC20 ZFAND3 ZFYVE28 ZHX3 ZMYM4 ZNF215 ZNF292 ZNF367 ZNF611 ZYG11A

Set: K562 KI8751 10NM 24H
